Set: Ergocalciferol-15 mg/kg in CMC-Rat-Liver-1d
Species: Rattus norvegicus
Database: Enrichr library DrugMatrix
Set type: genes differentially expressed in rat or human cells and tissues after a compound
Resource: https://ntp.niehs.nih.gov/drugmatrix/

Up-regulated or higher (293):
Abhd14b, Acaa2, Acly, Acox1, Acta2, Adipor2, Auh, Agt, Ahcy, Aifm1, Ak3, Akr1c14, Akr1d1, Alb, Aldh3a2, Amfr, Ang, Apoa1, Apoa2, Apoc1, Apoe, Araf, Arid2, Arl1, As3mt,
Asgr1, Aspg, Tat, Atp1b1, Atp5f1d, Atp5mc1, Atp5mc2, Atp5mc3, Atp6v0b, Atp6v1a, Atp6v1f, Azgp1, Bach1, Banf1, Bkgd, Bri3, Bsg, Btg2, Bzw1, C1qbp, Ca3, Cd14, Cd302, Cd63, Cd74,
Cdkn1a, Cdo1, Ces1c, Ces1e, CES5, Cfi, Cfl1, Chac1, Chpt1, Cideb, Cisd1, Clp1, Cmpk1, Col4a1, Cox5a, Cpb2, Cpn1, Cpt1a, Csad, Cuta, Cyb5a, Cycs, Cyp17a1, Cyp2c11, Cyp3a18,
Cyp51, Dcxr, Ddx6, Decr1, Degs1, Depp1, Dexi, Dgat2, Dhdds, Dio1, Uox, Dstn, Dusp2, Dynll1, Eci3, Eef2, Ehhadh, Enc1, Enpp3, Esd, F5, Fabp1, Fasn, Fbp1, Fbxo9,
Fcgrt, Fetub, Fh, Fmo1, Fmo3, G0s2, G3bp2, G6pc1, Gabarap, Gamt, Gbe1, Gck, Gda, Glyatl2, Gpat4, Gphra, Gstt3, Gys2, Hacl1, Hadhb, Herpud1, Hmga2, Hmgn1, Hnrnpk, Hprt1,
Hrg, Hsd17b12, Hspe1, Hypk, Il6r, Insig2, Ip6k2, Ipo7, Itih3, Itpa, Jagn1, Jun, Kank1, Kcna2, Kcna4, Klf15, Pnp, Larp4b, Ldha, LOC120102456, LOC679725, Lrp1, Lrpprc, Ltbp4, Lyplal1,
Lyve1, Macrod1, Mal2, Mat1a, Mcrip2, Mdh2, Mfsd2a, Micos10, Mif, Mrpl15, Mrpl17, Mtarc2, Myadm, Myo1b, Naa60, Ndel1, Ndufa3, Ndufs7, Nherf1, Ninj1, Nop9, Npm1, Nr1h4, Nr1i2, Nrbp2,
Nudt4, Orm1, P4hb, Pabir1, Pah, Pck1, Pcsk6, Pdk2, Pecr, Pfkfb1, Pgam1, Pigr, Pigu, Pklr, Plbd2, Plg, Pnpla2, Pnrc1, Polg2, Popdc2, Ppa1, Ppcs, Ppif, Ppp1r3c, Prodh1,
Prodh2, Prph, Psmg1, Ptgr1, Pts, Pttg1ip, Pxmp4, Rab29, Rack1, Rbp1, Rcl1, Rdh16, Reep6, RGD1561181, Rmdn3, Rnase4, Rnasek, Rpl23, Rpl6, Rps10, Rps3a, Rps8, RT1-Da, S100b, Sar1b,
Sdhb, Sdhd, Sec11c, Sephs2, Serp1, Serpina10, Serpina3m, Serpina3n, Serpind1, Slc22a18, Slc25a10, Slc25a25, Slc25a3, Slc27a2, Slc2a2, Slc2a5, Slc37a4, Slc38a2, Slc38a4, Slc6a13, Slpi, Smim14, Sod1, Sparc, Srm,
Srsf5, Ssr2, Stap2, Stard10, Stat3, Stradb, Suclg1, Sult1a1, Sumo3, Taldo1, Timm23, Tm4sf4, Tmbim6, Tmem147, Tmem150a, Tmem176a, Tmem205, Tmem38b, Tmem97, Tmt1a, Tor1a, Tpm4, Tprg1l, Tpst2, Tpt1,
Tram1, Trib1, Tsc22d3, Tsku, Ube2g2, Ubl3, Ubqln1, UGT1A6, Urah, Usp2, Vkorc1, Vmp1, Wbp1l, Wdr83os, Wfdc2, Zfp354a, Zfp36, Zfp36l1

Down-regulated or lower (307):
Usp3, Cxcl12, Serping1, Cyp2f4, C1galt1c1, Cyp3a9, Tars1, Serpina3c, Cmbl, Comt, Steap3, Gnpnat1, RGD1309362, Scp2, St3gal6, Scn4a, Prdx4, C13h1orf115, Dynlt3, Slc39a4, Gckr, Tceal8, Rpsa, C1s, Kmo,
Nit1, Avpr1a, LOC120101643, Rps17, Alad, Rps20, Abhd8, Ca5a, Gpr21, Timm10, Notch2, Dnpep, Tgoln2, Tubb4b, Pxmp2, Asic3, Cyp2c6, Aadac, Dram2, Hp, Chmp5, Foxa2, Rpl10, Nptxr, Phpt1,
Lamp2, Ephx2, Phb2, Ddc, Cops6, Tcea3, Cdc50a, Fmo5, Carhsp1, Vegfa, Nfe2l2, Slc25a30, Gjb1, Glul, Babam2, Ran, Chst10, Mpc1, Hspa8, Pgrmc2, Vps25, Pgk1, Pnrc2, Slco2b1, Ephx1,
Acox2, Mrpl41, Ugdh, Tbca, Ccl6, Cyp1a2, Ccdc126, Lgals8, Tyrobp, Fth1, Hpn, Cops4, Cxxc5, Gk, Use1, Fabp7, Calm2, Ndufb8, Shmt2, Rps19, Ammecr1l, Pemt, Slc39a8, Rbbp7, Acadm,
Psma1, Mrps7, Ivd, Mgat3, Dmac1, Cdh17, Cox7b, Hnrnpm, Pitpnb, Egfr, Crot, R3hdm2, Ankrd13c, Sigmar1, Eif4a1, Sec11a, Acp2, Ibsp, Spp2, Sypl1, Psme1, Aox1, Upb1, Nit2, Pccb,
Sft2d2, Msmo1, Trim5, Nqo1, Secisbp2l, Lamtor2, Ctsh, Atp5mf, Rpl39, Bckdhb, Selenow, Canx, Fads1, Pon1, Abcc2, Rnls, Ugt2b15, Ssx2ip, Polr2f, Rps6, Cavin3, Lcat, Nlgn2, Znrf1, Marchf6,
Gstm1, Gsta3, Agxt2, Ei24, Helz2, Mgat4b, Hal, Abhd17c, Ube2l6, Cyp7a1, C5l1, Selenop, Pdia5, Tent2, Copg1, Tmem256, C9, Rida, Bcap31, Apoa5, Baat, Cbs, Clk4, Havcr1, Gsta2, Son,
Rab38, Naxd, Plaat3, Echs1, Arl6ip5, Dpys, Sult2a1, Kdelr1, Cyp2a2, Fndc3a, Arap1, Tcp1, Mrpl32, Acsl1, Uqcrh, Otc, Adora3, Laptm4b, Cyp2e1, Tln2, Acads, Dhtkd1, Erlin1, SULT1C1, Tspan12,
Rreb1, Cept1, Psmc2, Papss2, Rps15, Atg12, Psmb7, Stac3, Hsd17b6, Lypla1, Adtrp, Sdf2l1, Ugp2, Map2k5, Sult1e1, Ip6k1, Csrp1, Gc, Zfand6, Kynu, Retsat, Glod5, C4bpb, Manf, Tnfrsf9,
Psmb9, Cdh1, Vps51, Psma4, LOC100125365, RGD1564906, Atp5pb, Lactb2, Myh9, C3, LOC302085, C2, Nr0b2, Yipf1, Pgrmc1, Selenof, Abcb11, Klkb1, Eif5, Slc10a1, H1f0, Spcs3, Slc22a7, Churc1, Srd5a1,
Txndc15, Isca2, C1qc, Cth, Tbce, Rdh7, Mgst1, Pmvk, Pgap6, Atp5f1a, Cyp2c22, Mrps33, Acsl4, Pacc1, Rbis, Rpl32, Nrep, Hao2, Mbl1, Apcs, Ergic1, Psma5, Dnajc15, RGD1565157, Gnmt,
Cul3, Ghdc, Khk, S100a16, Pfdn5, Mrpl16, Atp5po, Osgin1, Ndufb10, Ldhal1, C4bpa, Mogs, Etfb, Prl3a1, Cp, Nsdhl, Lipc, HSD3B, Ube2b, Cops9, Ftcd, Rab11a, Abcc6, Mst1, Gucy1b2,
Akr7a3, Abi1, Ssna1, Lars1, Psmb3, Mvd
